# valproic acid-1209

Organism: Homo sapiens
Source: Harmonizome dataset CMAP Signatures of Differentially Expressed Genes for Small Molecules
Set type: small molecule perturbation
Association: gene-small molecule associations by differential expression of gene following small molecule perturbation
Measurement: gene expression by microarray

Increased expression (100):
- IFT27 (intraflagellar transport 27)
- PAIP2B (poly(A) binding protein interacting protein 2B)
- SMARCA2 (SWI/SNF related BAF chromatin remodeling complex subunit ATPase 2)
- PPP1R7 (protein phosphatase 1 regulatory subunit 7)
- TFDP2 (transcription factor Dp-2)
- CALD1 (caldesmon 1)
- VGLL3 (vestigial like family member 3)
- FBXW7 (F-box and WD repeat domain containing 7)
- EMP1 (epithelial membrane protein 1)
- LUM (lumican)
- SPATA2L (spermatogenesis associated 2 like)
- FMO5 (flavin containing dimethylaniline monoxygenase 5)
- NUDT11 (nudix hydrolase 11)
- GPR4 (G protein-coupled receptor 4)
- CA5B (carbonic anhydrase 5B)
- H1-10 (H1.10 linker histone)
- USB1 (U6 snRNA biogenesis phosphodiesterase 1)
- TLE2 (TLE family member 2, transcriptional corepressor)
- PTAFR (platelet activating factor receptor)
- SLITRK5 (SLIT and NTRK like family member 5)
- BAMBI (BMP and activin membrane bound inhibitor)
- STX5 (syntaxin 5)
- AKAP13 (A-kinase anchoring protein 13)
- SMG5 (SMG5 nonsense mediated mRNA decay factor)
- LY6G6C (lymphocyte antigen 6 family member G6C)
- KIAA0485
- TNIK (TRAF2 and NCK interacting kinase)
- PLA2G7 (phospholipase A2 group VII)
- S1PR1 (sphingosine-1-phosphate receptor 1)
- SORBS2 (sorbin and SH3 domain containing 2)
- MATCAP2 (microtubule associated tyrosine carboxypeptidase 2)
- RAI2 (retinoic acid induced 2)
- EGLN3 (egl-9 family hypoxia inducible factor 3)
- RAB28 (RAB28, member RAS oncogene family)
- RGS10 (regulator of G protein signaling 10)
- CXCR4 (C-X-C motif chemokine receptor 4)
- DNAJC6 (DnaJ heat shock protein family (Hsp40) member C6)
- INO80B (INO80 complex subunit B)
- CHN2 (chimerin 2)
- TRIM2 (tripartite motif containing 2)
- ABHD2 (abhydrolase domain containing 2, acylglycerol lipase)
- FHOD1 (formin homology 2 domain containing 1)
- MICAL1 (microtubule associated monooxygenase, calponin and LIM domain containing 1)
- KRIT1 (KRIT1 ankyrin repeat containing)
- MVK (mevalonate kinase)
- VPS13A (vacuolar protein sorting 13 homolog A)
- AKAP5 (A-kinase anchoring protein 5)
- RAB3A (RAB3A, member RAS oncogene family)
- CORO1A (coronin 1A)
- GRK2 (G protein-coupled receptor kinase 2)
- PDGFRA (platelet derived growth factor receptor alpha)
- RAD50 (RAD50 double strand break repair protein)
- SOSTDC1 (sclerostin domain containing 1)
- PACS1 (phosphofurin acidic cluster sorting protein 1)
- PLPPR4 (phospholipid phosphatase related 4)
- MTSS1 (MTSS I-BAR domain containing 1)
- HHIPL2 (HHIP like 2)
- PSMB9 (proteasome 20S subunit beta 9)
- COBL (cordon-bleu WH2 repeat protein)
- TRADD (TNFRSF1A associated via death domain)
- SDC2 (syndecan 2)
- GUCY1B1 (guanylate cyclase 1 soluble subunit beta 1)
- UAP1L1 (UDP-N-acetylglucosamine pyrophosphorylase 1 like 1)
- C2CD2L (C2CD2 like)
- KCNG1 (potassium voltage-gated channel modifier subfamily G member 1)
- STON1 (stonin 1)
- SLC30A1 (solute carrier family 30 member 1)
- DTX4 (deltex E3 ubiquitin ligase 4)
- BATF3 (basic leucine zipper ATF-like transcription factor 3)
- TGFBR3 (transforming growth factor beta receptor 3)
- FOXN3 (forkhead box N3)
- UBXN1 (UBX domain protein 1)
- C1orf159 (chromosome 1 open reading frame 159)
- CCDC186 (coiled-coil domain containing 186)
- CDC42 (cell division cycle 42)
- OSMR (oncostatin M receptor)
- PTPN18 (protein tyrosine phosphatase non-receptor type 18)
- SMG6 (SMG6 nonsense mediated mRNA decay factor)
- UGT8 (UDP glycosyltransferase 8)
- RGCC (regulator of cell cycle)
- ABCB9 (ATP binding cassette subfamily B member 9)
- RGS4 (regulator of G protein signaling 4)
- PHF1 (PHD finger protein 1)
- DIPK1A (divergent protein kinase domain 1A)
- PCDH7 (protocadherin 7)
- SYT1 (synaptotagmin 1)
- CDYL (chromodomain Y like)
- PLD1 (phospholipase D1)
- ST3GAL5 (ST3 beta-galactoside alpha-2,3-sialyltransferase 5)
- FYN (FYN proto-oncogene, Src family tyrosine kinase)
- SATB1 (SATB homeobox 1)
- NCAPH2 (non-SMC condensin II complex subunit H2)
- ISL1 (ISL LIM homeobox 1)
- BTBD7 (BTB domain containing 7)
- ELOVL4 (ELOVL fatty acid elongase 4)
- MFHAS1 (multifunctional ROCO family signaling regulator 1)
- TESK1 (testis associated actin remodelling kinase 1)
- ITSN1 (intersectin 1)
- CTNS (cystinosin, lysosomal cystine transporter)
- TFAP2A (transcription factor AP-2 alpha)

Decreased expression (97):
AAR2, ADPRM, AEN, ANAPC2, ANXA2P3, AP5S1, ARL14, ARMC6, ATF1, BAP1, BCKDK, C2CD5, CABYR, CBR4, CDK3, CHAC1, CHMP7, CNKSR1, CTSD, DET1, DHX35, DOLPP1, EEF2KMT, ERAL1, ERMAP,
FAAP24, FAM50B, FANCF, FBXO2, FBXO46, FGF1, FNTB, GPRIN2, HIRIP3, ICE2, INTS14, KBTBD4, KEAP1, LMBR1L, LMTK1, LY6G5C, LYPD3, MANEA, MAP3K20, MEPCE, METTL8, MKS1, MTHFS, MUL1, NEAT1,
NHEJ1, NLRX1, NOCT, NUBP1, NUPR1, OAS3, PARP16, PCYT2, PIGZ, POLM, PPAN, PPDPF, PROSER1, PRR15L, PRRG2, PRSS16, PTK6, RABGGTA, SCAMP4, SETD1B, SIGLEC15, SLC37A1, SLC75A1, SMARCB1, SMPDL3A,
SPOUT1, SREBF1, STAG1, THAP1, THAP7, THBS3, TMBIM1, TNFRSF14, TRAF6, TRPM2, TSSC4, UBXN8, USP21, UTP20, VPS37C, WARS2, XYLT2, ZBTB3, ZNF16, ZNF33B, ZNF552, ZZZ3
